Set: (4-Chlorobenzyl)pyridine
Species: Homo sapiens
Database: Harmonizome dataset DeepCoverMOA Drug Mechanisms of Action
Link: https://pubchem.ncbi.nlm.nih.gov/compound/78124
Set type: drug perturbation
Association: gene-small molecule associations by differential expression of gene following small molecule perturbation
Measurement: protein expression by mass spectrometry

High expression (100):
- VAV1 (vav guanine nucleotide exchange factor 1)
- USP6NL (USP6 N-terminal like)
- TTLL4 (tubulin tyrosine ligase like 4)
- MYT1 (myelin transcription factor 1)
- EPHA1 (EPH receptor A1)
- MTUS2 (microtubule associated scaffold protein 2)
- ZKSCAN1 (zinc finger with KRAB and SCAN domains 1)
- NEK4 (NIMA related kinase 4)
- MARCHF7 (membrane associated ring-CH-type finger 7)
- TPM1 (tropomyosin 1)
- ADPRH (ADP-ribosylarginine hydrolase)
- HPCAL4 (hippocalcin like 4)
- ACTBL2 (actin beta like 2)
- SNCA (synuclein alpha)
- VPS52 (VPS52 subunit of GARP complex)
- DTX3L (deltex E3 ubiquitin ligase 3L)
- SLC26A2 (solute carrier family 26 member 2)
- KMT2B (lysine methyltransferase 2B)
- SREBF2 (sterol regulatory element binding transcription factor 2)
- TRAM2 (translocation associated membrane protein 2)
- CELSR2 (cadherin EGF LAG seven-pass G-type receptor 2)
- CHD6 (chromodomain helicase DNA binding protein 6)
- VPS37B (VPS37B subunit of ESCRT-I)
- PIP (prolactin induced protein)
- ALG6 (ALG6 alpha-1,3-glucosyltransferase)
- SLF2 (SMC5/6 complex localization factor 2)
- AASDH (aminoadipate-semialdehyde dehydrogenase)
- CAPN15 (calpain 15)
- UEVLD (UEV and lactate/malate dehyrogenase domains)
- MT-CO1 (mitochondrially encoded cytochrome c oxidase I)
- B3GNT2 (UDP-GlcNAc:betaGal beta-1,3-N-acetylglucosaminyltransferase 2)
- SIK2 (salt inducible kinase 2)
- MADD (MAP kinase activating death domain)
- BBS1 (Bardet-Biedl syndrome 1)
- SLC9D1 (solute carrier family 9 member D1)
- RINL (Ras and Rab interactor like)
- ARHGAP44 (Rho GTPase activating protein 44)
- DEPDC1B (DEP domain containing 1B)
- ZNF516 (zinc finger protein 516)
- NUDT18 (nudix hydrolase 18)
- IFNGR1 (interferon gamma receptor 1)
- RBKS (ribokinase)
- C6orf47 (chromosome 6 open reading frame 47)
- ZNF440 (zinc finger protein 440)
- RBSN (rabenosyn, RAB effector)
- ELAC1 (elaC ribonuclease Z 1)
- ZUP1 (zinc finger containing ubiquitin peptidase 1)
- ACTR3B (actin related protein 3B)
- LAMA3 (laminin subunit alpha 3)
- MATR3 (matrin 3)
- CSGALNACT2 (chondroitin sulfate N-acetylgalactosaminyltransferase 2)
- AZGP1 (alpha-2-glycoprotein 1, zinc-binding)
- LAMTOR2 (late endosomal/lysosomal adaptor, MAPK and MTOR activator 2)
- COMMD7 (COMM domain containing 7)
- WNT10B (Wnt family member 10B)
- VSNL1 (visinin like 1)
- PDLIM3 (PDZ and LIM domain 3)
- SLC25A36 (solute carrier family 25 member 36)
- CREG1 (cellular repressor of E1A stimulated genes 1)
- LATS2 (large tumor suppressor kinase 2)
- CTSH (cathepsin H)
- LAMA1 (laminin subunit alpha 1)
- KIAA0586 (KIAA0586)
- FGD1 (FYVE, RhoGEF and PH domain containing 1)
- RPUSD3 (RNA pseudouridine synthase D3)
- CLCN3 (Cl-/H+ antiporter 3)
- STK11 (serine/threonine kinase 11)
- ZNF428 (zinc finger protein 428)
- DTX2 (deltex E3 ubiquitin ligase 2)
- PLEKHA4 (pleckstrin homology domain containing A4)
- CDK11A (cyclin dependent kinase 11A)
- IQGAP2 (IQ motif containing GTPase activating protein 2)
- KDM4C (lysine demethylase 4C)
- PRPF40B (pre-mRNA processing factor 40B)
- DUSP6 (dual specificity phosphatase 6)
- POU2F1 (POU class 2 homeobox 1)
- CMC1 (C-X9-C motif containing 1)
- MERTK (MER proto-oncogene, tyrosine kinase)
- POFUT4 (protein O-fucosyltransferase 4)
- NALCN (sodium leak channel, non-selective)
- PUM1 (pumilio RNA binding family member 1)
- TRO (trophinin)
- SERPINC1 (serpin family C member 1)
- HPS3 (HPS3 biogenesis of lysosomal organelles complex 2 subunit 1)
- ARHGAP42 (Rho GTPase activating protein 42)
- ANKRD10 (ankyrin repeat domain 10)
- BLTP2 (bridge-like lipid transfer protein family member 2)
- UBXN2A (UBX domain protein 2A)
- MT-ATP6 (mitochondrially encoded ATP synthase 6)
- SOCS2 (suppressor of cytokine signaling 2)
- PDCD4 (programmed cell death 4)
- STX1A (syntaxin 1A)
- PGAP4 (post-GPI attachment to proteins GalNAc transferase 4)
- OGFRL1 (opioid growth factor receptor like 1)
- TMEM260 (transmembrane protein 260)
- PTPRE (protein tyrosine phosphatase receptor type E)
- EMP3 (epithelial membrane protein 3 (MAM blood group))
- NEIL1 (nei like DNA glycosylase 1)
- ABAT (4-aminobutyrate aminotransferase)
- AGAP2 (ArfGAP with GTPase domain, ankyrin repeat and PH domain 2)

Low expression (99):
PTPRK, KLHL21, MED18, TRPM1, OTC, EEF2KMT, RELB, COA6, TMEM222, VEZF1, ZNF483, FN1, SRD5A3, PRELID3B, CPLANE1, SSR1, AMZ2, TNFAIP1, PARL, NDUFB3, KSR1, LAPTM4A, MDK, COL14A1, EMC8,
HOXA10, AVEN, AURKAIP1, FLCN, BRI3BP, TUBA1C, CBFA2T2, XDH, ZNF169, CETN1, ABCF1, NECTIN2, SEPHS2, BTG3, MBNL2, SLC67A1, MTHFD2, CCDC77, MICOS10, PCSK6, AMD1, RPL35, RSL24D1, RBMS1, FUBP1,
CEP112, FSIP2, SLC61A1, PTGES, SPIDR, MT1L, NFKBIE, UFC1, RPL37, CEP57, MTA1, SMN1, MT2A, DDX19A, CFL1, CEP152, MYL3, LLPH, ABITRAM, AIF1L, SMARCA2, MT1X, YTHDC1, TMCO1, PABPN1,
ERGIC3, MRPS18C, HMGN3, ANKRD16, RAB8B, DHRS3, RPS8, HNRNPU, TMEM33, EMC3, SPATA2L, NAA50, POLR2L, GK, CPSF6, ABCC5, MAZ, NEK6, CNTROB, RPL32, DNM1L, DNAJB5, H1-2, KIAA1586
